ULK-101_BT-474
Homo sapiens, Harmonizome dataset Tahoe Therapeutics Tahoe 100M Perturbation Atlas

ULK-101 perturbation in BT-474 cell line (Tahoe Therapeutics)

Set type: drug perturbation
Association: gene-drug perturbation associations by differential expression of gene following drug perturbation
Measurement: gene expression by RNA-seq

Increased expression (100):
- VMP1 (vacuole membrane protein 1)
- RPL23 (ribosomal protein L23)
- NCOA3 (nuclear receptor coactivator 3)
- FBXL20 (F-box and leucine rich repeat protein 20)
- PDLIM5 (PDZ and LIM domain 5)
- PTMA (prothymosin alpha)
- FNDC3A (fibronectin type III domain containing 3A)
- HMGCS1 (3-hydroxy-3-methylglutaryl-CoA synthase 1)
- ITCH (itchy E3 ubiquitin protein ligase)
- SLC38A1 (solute carrier family 38 member 1)
- EXT1 (exostosin glycosyltransferase 1)
- ACTG1 (actin gamma 1)
- INSR (insulin receptor)
- YWHAZ (tyrosine 3-monooxygenase/tryptophan 5-monooxygenase activation protein zeta)
- RNF19A (ring finger protein 19A, RBR E3 ubiquitin protein ligase)
- ARIH1 (ariadne RBR E3 ubiquitin protein ligase 1)
- GRB7 (growth factor receptor bound protein 7)
- NRIP1 (nuclear receptor interacting protein 1)
- CCNI (cyclin I)
- CREB5 (cAMP responsive element binding protein 5)
- RPS6KA3 (ribosomal protein S6 kinase A3)
- ARL6IP1 (ARL6 interacting reticulophagy regulator 1)
- ERBB2 (erb-b2 receptor tyrosine kinase 2)
- PMEPA1 (prostate transmembrane protein, androgen induced 1)
- YWHAB (tyrosine 3-monooxygenase/tryptophan 5-monooxygenase activation protein beta)
- PABPC1 (poly(A) binding protein cytoplasmic 1)
- RPL19 (ribosomal protein L19)
- HSPA5 (heat shock protein family A (Hsp70) member 5)
- IGFBP5 (insulin like growth factor binding protein 5)
- ZNFX1 (zinc finger NFX1-type containing 1)
- TPT1 (tumor protein, translationally-controlled 1)
- SERINC3 (serine incorporator 3)
- PAWR (pro-apoptotic WT1 regulator)
- EGR1 (early growth response 1)
- RAD21 (RAD21 cohesin complex component)
- RPS6KB1 (ribosomal protein S6 kinase B1)
- ERO1A (endoplasmic reticulum oxidoreductase 1 alpha)
- PTPRK (protein tyrosine phosphatase receptor type K)
- ITGA2 (integrin subunit alpha 2)
- TRIO (trio Rho guanine nucleotide exchange factor)
- UBAP1 (ubiquitin associated protein 1)
- ITGB1 (integrin subunit beta 1)
- KTN1 (kinectin 1)
- NPM1 (nucleophosmin 1)
- CTNNA1 (catenin alpha 1)
- TRA2A (transformer 2 alpha homolog)
- CDK12 (cyclin dependent kinase 12)
- CWC25 (CWC25 spliceosome associated protein)
- TPM4 (tropomyosin 4)
- JMJD1C (jumonji domain containing 1C)
- UBE2H (ubiquitin conjugating enzyme E2 H)
- ZBTB10 (zinc finger and BTB domain containing 10)
- CXCL8 (C-X-C motif chemokine ligand 8)
- LPP (LIM domain containing preferred translocation partner in lipoma)
- IQGAP1 (IQ motif containing GTPase activating protein 1)
- MYOF (myoferlin)
- ARFGEF2 (ARF guanine nucleotide exchange factor 2)
- ELOVL5 (ELOVL fatty acid elongase 5)
- RAB22A (RAB22A, member RAS oncogene family)
- RPL34 (ribosomal protein L34)
- FTH1 (ferritin heavy chain 1)
- CALM2 (calmodulin 2)
- SMAD3 (SMAD family member 3)
- RPL12 (ribosomal protein L12)
- FNBP1 (formin binding protein 1)
- CCNL1 (cyclin L1)
- NTN4 (netrin 4)
- PRR11 (proline rich 11)
- SET (SET nuclear proto-oncogene)
- RAB7A (RAB7A, member RAS oncogene family)
- MSI2 (musashi RNA binding protein 2)
- SMYD3 (SET and MYND domain containing 3)
- SETX (senataxin)
- SP100 (SP100 nuclear body protein)
- KDM3A (lysine demethylase 3A)
- ABI1 (abl interactor 1)
- ARID4B (AT-rich interaction domain 4B)
- TNFAIP8 (TNF alpha induced protein 8)
- B2M (beta-2-microglobulin)
- ACSL3 (acyl-CoA synthetase long chain family member 3)
- DUSP16 (dual specificity phosphatase 16)
- STAT3 (signal transducer and activator of transcription 3)
- PPP1R15A (protein phosphatase 1 regulatory subunit 15A)
- DOCK5 (dedicator of cytokinesis 5)
- MYO10 (myosin X)
- CCND1 (cyclin D1)
- RPS8 (ribosomal protein S8)
- VCL (vinculin)
- ABTB2 (ankyrin repeat and BTB domain containing 2)
- RABGEF1 (RAB guanine nucleotide exchange factor 1)
- RPS24 (ribosomal protein S24)
- LHFPL2 (LHFPL tetraspan subfamily member 2)
- STRN3 (striatin 3)
- KMT2E (lysine methyltransferase 2E (inactive))
- RIOK3 (RIO kinase 3)
- NCOA7 (nuclear receptor coactivator 7)
- DDX5 (DEAD-box helicase 5)
- STAT1 (signal transducer and activator of transcription 1)
- SQSTM1 (sequestosome 1)
- THSD4 (thrombospondin type 1 domain containing 4)

Decreased expression (100):
ZMYND8, CEP250, NDRG1, LUC7L3, ASPH, MMP24OS, INTS6, EXOC4, GMDS, RAD51B, AGAP1, TRPS1, ITPR1, RPL37A, PTPRN2, PBX1, PRELID2, PLEKHG4B, GRB10, CATSPERB, RNF213, FASN, RERE, NABP1, METTL15,
UQCC1, ARHGEF38, FARP1, PITPNC1, ST8SIA6, KIF16B, EVL, ZNF638, EMSY, SAMD12, USO1, PDIA5, GNPDA1, FLNB, LASP1NB, ZFHX3, LRRC59, SEMA4A, ACSF2, VEGFA, EGLN3, DYNC2I1, VPS13C, TENM4, PPM1L,
EZH2, GSDMB, LARP1B, LASP1, TAS2R14, MIPOL1, RCC1, CABIN1, PPP1R10, COL13A1, AHRR, SOS1, ST6GAL1, AMPD3, YEATS2, VOPP1, NAALADL2, GPATCH2L, RRM2, COPA, ACSL1, BACE2, NCAPG2, PHLPP1, PTPN13,
SUPT3H, DNAH14, USP37, DENND1A, COA1, DICER1, ACLY, TENM2, TAF1D, GPATCH2, SLC38A2, TOX3, KDM4B, NCOR2, SUMF1, GNAQ, XPOT, PUDP, ESRRG, ZNF675, DDX60, ARHGEF10, PACSIN2, PPFIBP2, LPCAT1
